Organism: Homo sapiens
Source: Harmonizome dataset Carcinogenome Chemical Perturbation Carcinogenicity Signatures
Set type: small molecule perturbation
Association: gene-small molecule perturbation associations by differential expression of gene following small molecule perturbation
Measurement: gene expression by L1000 assay

Increased expression (46):
- GPER1 (G protein-coupled estrogen receptor 1)
- MVP (major vault protein)
- HERC6 (HECT and RLD domain containing E3 ubiquitin protein ligase family member 6)
- CNPY3 (canopy FGF signaling regulator 3)
- INPP4B (inositol polyphosphate-4-phosphatase type II B)
- TXNRD1 (thioredoxin reductase 1)
- LYN (LYN proto-oncogene, Src family tyrosine kinase)
- PPARG (peroxisome proliferator activated receptor gamma)
- ABCC5 (ATP binding cassette subfamily C member 5)
- DYRK3 (dual specificity tyrosine phosphorylation regulated kinase 3)
- IDE (insulin degrading enzyme)
- CHMP6 (charged multivesicular body protein 6)
- CEMIP2 (cell migration inducing hyaluronidase 2)
- BACE2 (beta-secretase 2)
- GHR (growth hormone receptor)
- LSR (lipolysis stimulated lipoprotein receptor)
- MCM3 (minichromosome maintenance complex component 3)
- LCN2 (lipocalin 2)
- TATDN2 (TatD DNase domain containing 2)
- EPHA3 (EPH receptor A3)
- SQOR (sulfide quinone oxidoreductase)
- MAP3K4 (mitogen-activated protein kinase kinase kinase 4)
- RAP1GAP (RAP1 GTPase activating protein)
- RPS6KA1 (ribosomal protein S6 kinase A1)
- PACSIN3 (protein kinase C and casein kinase substrate in neurons 3)
- PRR15L (proline rich 15 like)
- TSPAN6 (tetraspanin 6)
- FCHO1 (FCH and mu domain containing endocytic adaptor 1)
- LPGAT1 (lysophosphatidylglycerol acyltransferase 1)
- FOS (Fos proto-oncogene, AP-1 transcription factor subunit)
- STX4 (syntaxin 4)
- TNFRSF21 (TNF receptor superfamily member 21)
- NFATC4 (nuclear factor of activated T cells 4)
- IKBKE (inhibitor of nuclear factor kappa B kinase subunit epsilon)
- MINDY1 (MINDY lysine 48 deubiquitinase 1)
- CRYZ (crystallin zeta)
- RRS1 (regulator of ribosome synthesis 1)
- BMP4 (bone morphogenetic protein 4)
- CYTH1 (cytohesin 1)
- LGALS3BP (galectin 3 binding protein)
- FBXW4 (F-box and WD repeat domain containing 4)
- NOSIP (nitric oxide synthase interacting protein)
- EVL (Enah/Vasp-like)
- RFNG (RFNG O-fucosylpeptide 3-beta-N-acetylglucosaminyltransferase)
- PRKCD (protein kinase C delta)
- DPP4 (dipeptidyl peptidase 4)

Decreased expression (38):
IARS2, ST6GALNAC2, SLC35F2, TCTN1, SLC7A5, PLEKHJ1, VAT1, NT5DC2, PSRC1, PRPF4, HMGCS1, LDHD, CD320, CPSF4, OXA1L, TARBP1, ZNF586, PPP2R5E, CCDC86, HSD17B11, TLR4, MAP4K4, CCNB1, PECR, SPAG4,
TOMM34, TCERG1, CDK1, GNAS, SLC25A13, CASP7, PKIG, ALDOC, HEATR1, FASTKD5, ZMIZ1, RHOH, ACTMAP

Gene list: CRCGN009_HEPG2_24H:F04
potassium 1h-indol-3-yl sulfate 2.71 um perturbation at 24 h in HEPG2 (Carcinogenome)
